Silenced gene: SLC7A6
Species: Homo sapiens
Database: CM4AI KOLF21J CRISPRi Gene Perturbation Atlas, Harmonizome

Up-regulated genes (247):
ABCA10, ADAD2, ADAMTSL5, AGR2, AKR1B10, APOC4, APOL6, ARHGAP44, ARL14EPL, ARL6IP6, ASCL5, B4GALNT1, B4GALNT2, BAAT, BAIAP2L2, BBC3, BCAT1, BHLHA9, BMP3, C1orf232, C1QTNF7, C1QTNF9B, C22orf15, C22orf42, C2orf80,
C3orf22, C3orf85, C8orf48, CACNG2, CAMLG, CAPN14, CAPN3, CARD16, CARD18, CBLIF, CCDC88C, CCL15, CCNA1, CD53, CD68, CDK11A, CEP350, CFB, CFP, CH25H, CLCA2, CLDN16, CMPK2, CNTN2, COL20A1,
COQ10B, CPHXL, CPNE3, CPSF4L, CRIPTO, CROT, CSNK2A2, CTNNAL1, CYSLTR1, DAO, DEFB109B, DNAJA3, DTHD1, DUSP6, DUSP8, EEF2K, EGR2, EID2B, ELOA2, ERVW-1, ETV2, FABP9, FAM177B, FBXL8, FER1L6,
FLRT3, FMO1, GALNT10, GARIN1A, GBA1, GBA3, GDA, GEMIN5, GFI1, GFI1B, GFY, GGACT, GJB3, GJB5, GOLGA6A, GPER1, GPR151, GPR26, GPR68, GTF2A1L, H2AC19, H2BW2, H3-3B, H4C14, HAL,
HHATL, HHIPL2, HMX1, IFI35, IGF2, INSYN1, ITIH6, KASH5, KCNU1, KLK7, KLK8, KLRF1, LAIR1, LAMC3, LAMP5, LAPTM5, LAT, LCT, LGALS12, LIPC, LMX1B, LOC124903233, LRCOL1, LRIT3, LRRC74B,
MACO1, MAGEC3, MAP2K3, MAPKBP1, MGAM2, MIP, MISFA, MLNR, MYBPHL, MYL10, MYOZ2, NANOS3, NAT14, NIPAL4, NKAIN2, NRGN, NUDT18, NUMA1, NWD1, OARD1, OPN3, OR10A4, OR10H1, OR13H1, OR8D4,
P2RY13, PAG1, PAX3, PDE7B, PEMT, PGLYRP3, PITX2, PLA2G5, PLGLB2, PLIN1, POLR2E, POU3F2, POU3F3, POU4F1, PPARG, PRG2, PROB1, PRSS21, PRSS36, PTH, PTPRH, RAB7A, RASL10A, RBM7, RD3,
RGCC, RGPD4, RIIAD1, RNASE9, RNF123, RNF187, RP1, S100A5, SAMD9, SAP30L, SEPTIN12, SESN1, SHC4, SLC16A11, SLC23A1, SLC25A22, SLC25A41, SLC35D4, SLC51B, SMC1B, SNTB2, SOWAHB, SPAAR, SPDYE11, SPHK1,
SPINK6, SPMIP10, SPMIP11, SPMIP2, SRD5A3, SRL, SST, SULT1A3, TACSTD2, TAF5, TAF9B, TCERG1L, TLE1, TMC1, TMEM126B, TMEM132D, TMEM134, TMEM143, TMEM232, TMEM235, TMEM273, TMPRSS3, TNFSF18, TTLL13, TUBB1,
TUBB2A, UBE2L3, UBE2L5, ULBP3, UTP25, VCX3B, VEGFD, VIT, VSIG10, VSIG10L2, VWA3B, WBP11, WDR20, WIPF2, ZC3H11A, ZC3H11B, ZMYND10, ZNF285, ZNF479, ZNF530, ZNF547, ZNF98
